Organism: Homo sapiens
Source: Harmonizome dataset Tahoe Therapeutics Tahoe 100M Perturbation Atlas
Set type: drug perturbation
Association: gene-drug perturbation associations by differential expression of gene following drug perturbation
Measurement: gene expression by RNA-seq

Increased expression (100):
- VEGFA (vascular endothelial growth factor A)
- EEF2 (eukaryotic translation elongation factor 2)
- NDRG1 (N-myc downstream regulated 1)
- FAM13A (family with sequence similarity 13 member A)
- HSP90B1 (heat shock protein 90 beta family member 1)
- HSPA5 (heat shock protein family A (Hsp70) member 5)
- KRT8 (keratin 8)
- DSCAM (DS cell adhesion molecule)
- MDM2 (MDM2 proto-oncogene)
- FAT1 (FAT atypical cadherin 1)
- FLNB (filamin B)
- TXNIP (thioredoxin interacting protein)
- TNFRSF10B (TNF receptor superfamily member 10b)
- KRT18 (keratin 18)
- MYH9 (myosin heavy chain 9)
- HNRNPA1 (heterogeneous nuclear ribonucleoprotein A1)
- ANXA2 (annexin A2)
- DSPP (dentin sialophosphoprotein)
- GPRC5A (G protein-coupled receptor class C group 5 member A)
- EREG (epiregulin)
- TNS4 (tensin 4)
- RPL3 (ribosomal protein L3)
- RNF43 (ring finger protein 43)
- PABPC1 (poly(A) binding protein cytoplasmic 1)
- DDIT4 (DNA damage inducible transcript 4)
- P4HA1 (prolyl 4-hydroxylase subunit alpha 1)
- CALR (calreticulin)
- PLEC (plectin)
- MACF1 (microtubule actin crosslinking factor 1)
- LOC112694756 (uncharaterized LOC112694756)
- GOLGA4 (golgin A4)
- CEMIP (cell migration inducing hyaluronidase 1)
- CSNK1A1 (casein kinase 1 alpha 1)
- ZNF292 (zinc finger protein 292)
- OGA (O-GlcNAcase)
- H1-0 (H1.0 linker histone)
- COPA (coat protein complex I subunit alpha)
- KDM3A (lysine demethylase 3A)
- CCNY (cyclin Y)
- MED13L (mediator complex subunit 13L)
- CANX (calnexin)
- SREBF2 (sterol regulatory element binding transcription factor 2)
- UBA6 (ubiquitin like modifier activating enzyme 6)
- ZFAND3 (zinc finger AN1-type containing 3)
- ESYT2 (extended synaptotagmin 2)
- ATXN1 (ataxin 1)
- EEF1A1 (eukaryotic translation elongation factor 1 alpha 1)
- RBM39 (RNA binding motif protein 39)
- WDR45B (WD repeat domain 45B)
- TMSB4X (thymosin beta 4 X-linked)
- BHLHE40 (basic helix-loop-helix family member e40)
- SHROOM3 (shroom family member 3)
- EPHA2 (EPH receptor A2)
- SPTBN1 (spectrin beta, non-erythrocytic 1)
- MINK1 (misshapen like kinase 1)
- PRELID2 (PRELI domain containing 2)
- HSPA8 (heat shock protein family A (Hsp70) member 8)
- RNF145 (ring finger protein 145)
- HDLBP (high density lipoprotein binding protein)
- RREB1 (ras responsive element binding protein 1)
- CDPF1 (cysteine rich DPF motif domain containing 1)
- RBPJ (recombination signal binding protein for immunoglobulin kappa J region)
- EZR (ezrin)
- EIF4B (eukaryotic translation initiation factor 4B)
- LMO7 (LIM domain 7)
- HUWE1 (HECT, UBA and WWE domain containing E3 ubiquitin protein ligase 1)
- NUMA1 (nuclear mitotic apparatus protein 1)
- PRRC2C (proline rich coiled-coil 2C)
- HSP90AB1 (heat shock protein 90 alpha family class B member 1)
- FHIP1A (FHF complex subunit HOOK interacting protein 1A)
- PPP2R2A (protein phosphatase 2 regulatory subunit Balpha)
- RPS3 (ribosomal protein S3)
- UBR4 (ubiquitin protein ligase E3 component n-recognin 4)
- MKNK2 (MAPK interacting serine/threonine kinase 2)
- APP (amyloid beta precursor protein)
- RPL17-C18orf32 (RPL17-C18orf32 readthrough)
- PNN (pinin, desmosome associated protein)
- WAC (WW domain containing adaptor with coiled-coil)
- ONECUT3 (one cut homeobox 3)
- YBX1 (Y-box binding protein 1)
- KDM4B (lysine demethylase 4B)
- NUP58 (nucleoporin 58)
- GFPT1 (glutamine--fructose-6-phosphate transaminase 1)
- ANKRD11 (ankyrin repeat domain 11)
- PGK1 (phosphoglycerate kinase 1)
- MXI1 (MAX interactor 1, dimerization protein)
- ERRFI1 (ERBB receptor feedback inhibitor 1)
- CDH17 (cadherin 17)
- EIF1 (eukaryotic translation initiation factor 1)
- MBNL2 (muscleblind like splicing regulator 2)
- DERA (deoxyribose-phosphate aldolase)
- AFDN (afadin, adherens junction formation factor)
- TNKS (tankyrase)
- SF3B1 (splicing factor 3b subunit 1)
- PTPRR (protein tyrosine phosphatase receptor type R)
- NPM1 (nucleophosmin 1)
- EXOC1 (exocyst complex component 1)
- SEC31A (SEC31 homolog A, COPII component)
- SRRM2 (serine/arginine repetitive matrix 2)
- PLAUR (plasminogen activator, urokinase receptor)

Decreased expression (100):
- NPSR1 (neuropeptide S receptor 1)
- TPT1 (tumor protein, translationally-controlled 1)
- ATP1B1 (ATPase Na+/K+ transporting subunit beta 1)
- ALCAM (activated leukocyte cell adhesion molecule)
- CD55 (CD55 molecule (Cromer blood group))
- HSP90AA1 (heat shock protein 90 alpha family class A member 1)
- GMDS (GDP-mannose 4,6-dehydratase)
- TMSB10 (thymosin beta 10)
- NALF1 (NALCN channel auxiliary factor 1)
- RPS6 (ribosomal protein S6)
- SLC12A2 (solute carrier family 12 member 2)
- VCL (vinculin)
- MYO1E (myosin IE)
- MUC6 (mucin 6, oligomeric mucus/gel-forming (gene/pseudogene))
- GREB1L (GREB1 like retinoic acid receptor coactivator)
- ACTG1 (actin gamma 1)
- POTEF (POTE ankyrin domain family member F)
- RPL35A (ribosomal protein L35a)
- PTPRK (protein tyrosine phosphatase receptor type K)
- GRIN2B (glutamate ionotropic receptor NMDA type subunit 2B)
- LOC102724023 (glutamine amidotransferase class 1 domain containing 3B)
- TFF1 (trefoil factor 1)
- EXT1 (exostosin glycosyltransferase 1)
- S100A6 (S100 calcium binding protein A6)
- RPS24 (ribosomal protein S24)
- PDLIM5 (PDZ and LIM domain 5)
- ANTXR2 (ANTXR cell adhesion molecule 2)
- RPS25 (ribosomal protein S25)
- MBNL1 (muscleblind like splicing regulator 1)
- FHIT (fragile histidine triad diadenosine triphosphatase)
- PITPNC1 (phosphatidylinositol transfer protein cytoplasmic 1)
- CCND1 (cyclin D1)
- FTL (ferritin light chain)
- IMMP2L (inner mitochondrial membrane peptidase subunit 2)
- MT2A (metallothionein 2A)
- DEK (DEK proto-oncogene)
- SLC35F3 (solute carrier family 35 member F3)
- ATP5F1B (ATP synthase F1 subunit beta)
- PSD3 (pleckstrin and Sec7 domain containing 3)
- PDE4D (phosphodiesterase 4D)
- KLK10 (kallikrein related peptidase 10)
- RAB10 (RAB10, member RAS oncogene family)
- TPM4 (tropomyosin 4)
- PPP3CA (protein phosphatase 3 catalytic subunit alpha)
- MUC5AC (mucin 5AC, oligomeric mucus/gel-forming)
- TUBA1B (tubulin alpha 1b)
- DIAPH2 (diaphanous related formin 2)
- BCAT1 (branched chain amino acid transaminase 1)
- GPHN (gephyrin)
- IER3 (immediate early response 3)
- EGFR (epidermal growth factor receptor)
- PHLDA1 (pleckstrin homology like domain family A member 1)
- CCSER1 (coiled-coil serine rich protein 1)
- DSTN (destrin, actin depolymerizing factor)
- SOX4 (SRY-box transcription factor 4)
- RPL9 (ribosomal protein L9)
- FBXO11 (F-box protein 11)
- MAML3 (mastermind like transcriptional coactivator 3)
- RPL31 (ribosomal protein L31)
- ZBTB20 (zinc finger and BTB domain containing 20)
- SLCO1B3-SLCO1B7 (SLCO1B3-SLCO1B7 readthrough)
- EIF5B (eukaryotic translation initiation factor 5B)
- B4GALNT3 (beta-1,4-N-acetyl-galactosaminyltransferase 3)
- MUC5B (mucin 5B, oligomeric mucus/gel-forming)
- ROCK2 (Rho associated coiled-coil containing protein kinase 2)
- RPS8 (ribosomal protein S8)
- RNF217 (ring finger protein 217)
- EHBP1 (EH domain binding protein 1)
- HMGA1 (high mobility group AT-hook 1)
- HSPD1 (heat shock protein family D (Hsp60) member 1)
- ZSWIM6 (zinc finger SWIM-type containing 6)
- LAMA4 (laminin subunit alpha 4)
- TFF3 (trefoil factor 3)
- SAMD5 (sterile alpha motif domain containing 5)
- RAD51B (RAD51 paralog B)
- RPLP2 (ribosomal protein lateral stalk subunit P2)
- TUBB4B (tubulin beta 4B class IVb)
- MUC17 (mucin 17, cell surface associated)
- PPP1R9A (protein phosphatase 1 regulatory subunit 9A)
- FRMD5 (FERM domain containing 5)
- GULP1 (GULP PTB domain containing engulfment adaptor 1)
- SH3D19 (SH3 domain containing 19)
- RPS14 (ribosomal protein S14)
- CATSPERB (catsper channel auxiliary subunit beta)
- SLC38A2 (solute carrier family 38 member 2)
- PATJ (PATJ crumbs cell polarity complex component)
- PTPRB (protein tyrosine phosphatase receptor type B)
- LSAMP (limbic system associated membrane protein)
- DIAPH1 (diaphanous related formin 1)
- JMJD1C (jumonji domain containing 1C)
- SERPINE2 (serpin family E member 2)
- MTAP (methylthioadenosine phosphorylase)
- SLC20A2 (solute carrier family 20 member 2)
- CCDC91 (coiled-coil domain containing 91)
- RPL27A (ribosomal protein L27a)
- CEACAM5 (CEA cell adhesion molecule 5)
- HMGB1 (high mobility group box 1)
- POF1B (POF1B actin binding protein)
- MAML2 (mastermind like transcriptional coactivator 2)
- PFN1 (profilin 1)

Gene set: Ferulic acid_LS 180
Ferulic acid perturbation in LS 180 cell line (Tahoe Therapeutics)
